# TET1 KD MOUSE GSE26830 CREEDSID GENE 1353

Organism: Mus musculus
Source: Enrichr library TF Perturbations Followed by Expression
Set type: genes differentially expressed after knockdown, knockout, mutation or overexpression of the named gene
Resource: http://www.ncbi.nlm.nih.gov/geo/

Up-regulated or higher (335):
Loricrin, Acot13, Acta1, Adgra2, Adgrl2, Ahnak, Akt3, Amfr, Amn, Amotl1, Antxr2, Anxa1, Anxa3, Anxa4, Ap1m2, Ap1s3, Apoe, Arf4, Arhgdig, Arhgef16, Arhgef5, Arl4c, Artn, Atf3, Atf5,
Atp8b1, B2m, B4galnt1, Baz1a, Bbx, Bcl2l15, Bhlhe22, Bhlhe40, Bmp2, Bmper, Cachd1, Cadps2, Cald1, Calml4, Camk1d, Capn2, Casp8, Cbr3, Ccl20, Ccn1, Cd44, Cdc50b, Cdcp1, Cdh2, Cdkn1a,
Cebpd, Cers3, Cgref1, Cited1, Cldn4, Cldn6, Cldn7, Cldn9, Clu, Cmtm3, Cnksr1, Col4a1, Col4a2, Colec12, Commd3, Cpeb1, Cpeb2, Cpne8, Crb3, Crct1, Crim1, Crlf1, Crlf2, Crls1, Cryab,
Crym, Csn3, Csrp1, Cstb, Cubn, Cxcl16, Cyba, Cysltr1, Dab1, Dab2, Ddit4l, Dkk1, Dok2, Dram1, Dsc2, Dusp1, Dusp14, Dusp4, Dusp5, Dusp6, Dynlt3, Efemp1, Egr3, Elovl4, Emp3,
Ermp1, Errfi1, Esam, Esrp1, Ethe1, Ets1, Eva1a, F3, F5, Fam107b, Fam171b, Fgf5, Fgfbp1, Fgfbp3, Fhit, Fjx1, Flrt3, Flywch2, Fosl1, Foxq1, Ftx, Gabra5, Gadd45a, Galnt7, Gatm,
Gdpd1, Gkap1, Gng10, Gng12, Gpat3, Gphn, Gpx8, Grip1, Gsn, Gstt2, Hacd2, Hbegf, Hivep2, Hmga2, Hoxa1, Hrk, Hs3st1, Hsf5, Hspa1a, Hspa1b, Hspb2, Hypk, Id1, Igfbp3, Il33,
Inafm2, Irs1, Itga8, Itpripl2, Jun, Junb, Kbtbd3, Kcnk1, Kcnt2, Kctd12, Kdelr3, Kdf1, Klf6, Klf7, Klhl29, Klhl42, Krt18, Krt19, Krt7, Krt8, Lgals1, Lhfpl6, Lhx9, Lmo4, Lpar6,
Lpgat1, Lpin1, Lratd2, Lxn, Macc1, Magohb, Mal2, Malat1, Mapkapk2, Marchf8, Marveld2, Mbnl3, Mcrip2, Mex3b, Mfap3l, Mkx, Mlkl, Morc4, Mpc1, Mpzl2, Mpzl3, Mtfp1, Mylpf, Nbea, Nefm,
Nenf, Niban1, Niban2, Nostrin, Nudt18, Nupr1, Ocln, Otud1, Parva, Pcdh8, Pde5a, Pdlim2, Pdrg1, Peg10, Perp, Phlda1, Phldb2, Pla2g4a, Pla2g7, Plaur, Plek2, Plekhh1, Plin2, Plpp5, Pmaip1,
Podxl, Pof1b, Rbp7, Polr2k, Pou3f1, Ppbp, Pphln1, Ppl, Prelid3a, Procr, Prom1, Prrg4, Prss23, Prss8, Prtg, Ptgs2, Pth1r, Ptpmt1, Ptpn14, Ptpn9, Pmp22, Rab20, Rab25, Rab32, Rap2b,
Rasef, Rbm46, Reep5, Rerg, Retreg1, Rhob, Rhod, Rin1, Ripk4, Rnf128, Zfp36, Rnf39, S100a6, Sat1, Sbsn, Scand1, Sdc4, Senp7, Septin4, Serpinh1, Sertad4, Sfmbt2, Sfn, Sfxn1, Sgpl1,
Shroom2, Shroom4, Slc23a1, Slc25a24, Slc25a31, Slc25a40, Slc35d3, Slc38a6, Slc39a8, Slc40a1, Smim3, Snhg12, Snord104, Sord, Sos2, Sowahb, Sox17, Spin4, Sqstm1, Srgn, Srsf12, St14, St7, Stard10, Stx3,
Sumf1, Sycp1, Sycp2, Tacstd2, Taf7l, Tagln, Tax1bp3, Tceal7, Tchh, Tent5a, Tfec, Thbs1, Tinagl1, Tmcc3, Tmem54, Tmem59l, Tnfrsf10b, Tnfrsf12a, Tpbg, Tspan6, Ttc9, Tulp4, Tusc1, Twist1, Usp27x,
Vamp4, Vamp8, Vgll3, Vnn1, Vopp1, Wnt4, Wwtr1, Yaf2, Zc3h12c, Zdhhc2

Down-regulated or lower (170):
A2m Acaa2 Accsl Actn3 Acy1 Aire Aldh6a1 Ampd3 Ankrd35 Armcx1 Aurkc B4galnt4 Bckdha Bckdhb Bhmt Bnip3 Cabp4 Calcoco2 Capn3 Ccnd1 Cdh9 Cdhr1 Ceacam1 CLCA4 Cpne9
Cpsf4l Crisp1 Csad Dbp Dhtkd1 Dpysl3 Ech1 Efhd1 Epha4 Ephx2 Esrrb Evc Fam111a Fam169b Fgf17 Fhod3 Fig4 Fntb Fxyd6 Fzd5 Gcdh Gfpt2 Gjb5 Gli2 Gna14
Gpat2 Gprasp2 H19 Hck Hdac6 Ifitm1 Ift80 Igf2bp2 Igf2bp3 Igfbp2 Inhbb Irag2 Jam2 Kdm3a Kif14 Klf15 Klf2 Klf4 Klk1 Ldhb Lefty1 Lefty2 Lrig3 Lrrc2 Lrrc31
Lrrc34 Ly6g6e Ly75 Manba Map2k6 Maz Mcf2 Mical1 Mras Msc Myb Myo1f Nanog Ndrg4 Nfatc2ip Ninl Notum Nr1h2 Nt5dc2 Nxf3 Odad4 Mia Pcyt1b Pdcl2 Pde1b
Pecam1 Pfkp Plcb3 Pmel Porcn Prdm1 Prdm14 Prmt8 Ptch2 Radil Rasa3 Rcn3 Rcor2 Rec114 Reep6 Rhpn2 Rnf138 Rpl39l Rpp25 Rps6ka5 Rsph4a Ryr3 Scaf1 Septin9 Sfrp1
Shisa2 Slc11a1 Slc15a1 Slc16a3 Slc47a1 Slc4a5 Slc6a15 Slco4c1 Smarcd3 Smtnl2 Sohlh2 Sox21 Spn St8sia1 Stat4 Sult6b1 Susd2 Syt4 Tagln3 Tcl1 Tdrd12 Tead2 Tet1 Tgfbi Tle5
Tmc6 Tnfsf13 Tnip1 Trh Trim2 Trim63 Tst Ttpa Tubb3 Ubtfl1 Usp28 Vwf Xrcc5 Zbtb45 Zic2 Zic5 Zmat4 Zp3 Zranb3 Zscan10

Study: GSE26830
